# TUBB2A

Organism: Homo sapiens
Source: Harmonizome dataset LINCS L1000 CMAP CRISPR Knockout Consensus Signatures
Set type: gene perturbation
Association: gene-gene associations by differential expression of gene A following perturbation of gene B
Measurement: gene expression by L1000 assay

tubulin, beta 2A class IIa.  (NCBI Entrez Gene Database, 7280)

Increased expression (250):
DNAJA3 TFPI2 AQP3 MT1H CXCL14 CA12 MT1HL1 MT1G GJA1 MT1X MMP1 E2F2 S100A8 EIF5A MGLL CYTL1 CA2 PPP1R3C CXCL12 MT1E PLK1 TFPI KRT14 CRYAB KLK10
KLK5 MT1M PFKFB3 LCP1 MT1F MEN1 TNNT1 FLRT3 PTPRZ1 CLTB P3H2 SCGB2A2 TUBB2B HTRA1 NSG1 PITX3 FABP7 RND3 KLK7 EDNRB SLC2A5 RTN2 CHAC1 MMP3 SERPINB5
HS2ST1 TYRP1 MYBPC1 SERPINB2 CRABP2 CTSD SRPX PPBP TIMM22 NT5E TMEM158 ATP1A2 SNCA KRT15 GAP43 PDE4B CXCL6 ORC1 CEBPB TNFRSF10B SGK1 ITPRID2 AZGP1 TFF1 DOK5
SCAND1 RET LGI1 STK32B MT2A CAV1 GSTP1 KRT23 HSD17B2 TAC1 TSPAN3 PNMA2 EHHADH MKNK2 PRAME CD59 SCGB2A1 ECM1 MFAP3L AK4 MVP MMP7 CRABP1 HSPA1A TIMP1
TM4SF1 LDHA CASP2 RGS20 SLN NOP16 STC1 CCND2 SEMA5A CDHR1 KRT13 CLCA4 ADGRG6 RFTN1 CLCA2 MME FHOD3 CHI3L1 ATP1A1 SLC35G2 SLC1A1 PDZK1IP1 DCHS1 CRP AREG
SLC6A15 SCGB1D2 NRIP3 ZNF750 ADGRG2 BBOX1 NPTX1 AKAP8 FABP1 DSG1 KLHL41 MT3 FOXG1 CALML3 CDH2 LRP4 NNMT SEC14L1 TIMP4 NEBL DDX21 ROBO1 GADD45A BCHE HYAL1
SOX11 BEX3 LY6E CCK ZIC1 KRT5 PLP1 F2RL1 MYOT RAB13 KRT2 S100A9 CXCL1 SMPX DKK3 BCL3 INHBE MYOM2 ARHGAP32 FABP5 HMGCS1 MYL2 PSMA7 HAL OXTR
BCAP31 PHLDA1 NPY1R PLK2 CYB5A ARPC5L RAB5IF GNAS LGALS4 NPR1 SLC39A8 PI3 ANXA1 APOB ADM SCNN1A DEFA5 GABRP SH3BGRL3 DIPK1A GAL PCDH8 ARSL GOT1 ARNT2
PTHLH FGG L1CAM GRIA1 FGFR1 TRHDE CRCT1 KLK11 VIP DEFB1 TMEM164 MYOZ2 GNG11 PKM TSPO GNG5 PSMD6 IGSF3 PPA1 RIPK4 AMOTL2 LEFTY1 WWC1 PPP1R15A POPDC3
PF4 HMGA1 HSPB1 LORICRIN CDKN1A YES1 TMEM255A SGCG DAXX ZYX SCUBE2 S100A7 CCDC198 SH2B3 MAB21L2 SLPI TNFAIP6 MEOX2 EHD2 MRPL18 CES1 EIF2S3 ZNF91 DBN1 PRG2

Decreased expression (248):
FIS1, MS4A6A, RHOB, MGP, GZMA, TPSAB1, FCER1G, MAP7, COG7, F13A1, CD48, SFRP4, CD2, GPR183, SHTN1, EVI2A, SERPINF1, RPS4Y1, BAG2, ENPP2, HERPUD1, BMP4, CEBPA, FGL2, CPVL,
IL10RA, CENPU, INPP5A, AMDHD2, KDELR3, PALLD, CD8A, TENT5C, MCOLN1, MICAL2, RCBTB1, PHACTR2, MNDA, PTGIS, CLEC7A, FAAH, RESF1, EPCAM, CD14, ENTPD1, TNFAIP8, SLA, LYZ, FBLN1, ALDH2,
CMAHP, MYO5C, GALNT3, SERPINA1, SULF1, ITGBL1, DCK, SIDT2, CXCR4, PLXNC1, HLA-DPA1, CCR2, TYROBP, SERINC5, LIPT1, CCL5, ZKSCAN1, CSRP3, SFTPC, DIXDC1, AHI1, PTGER4, METRN, CXCL10, RAMP1,
TXNDC9, RNASE6, SFTPA2, PRF1, MDFIC, GZMB, PFKL, TMEM204, KCTD12, RNASE1, RNF146, RBM3, DACT1, MYRF, CLGN, ISLR, RRAGA, STXBP2, ATXN1, ELN, CRIP1, SLC35A3, CCL15, MAD2L1, BHLHE41,
LCP2, DPYSL2, GCA, FBXL5, NNT, NBPF10, TNFSF13B, EFNB2, FYB1, CCL4, RIOX2, FCGR2A, COG5, LAMP2, PRDX2, CCR5, ANKRD36, ENPP4, SIAH2, SORL1, CLDN4, CBX1, NAAA, NPC1, STX6,
CTSZ, ALDH1A1, KANK2, SLC29A1, CTSK, CDS1, PTGS2, GLIPR1, HOXA11, RGS2, VWA1, LY86, RAD23B, DNASE2, PIR, CTSH, ZBTB18, CDK1, GCLC, CCNE2, ANXA5, A2M, TMEM106C, KIF14, KMT5B,
ANO1, SKP2, GSTA4, SIRT3, SEMA4D, SPON1, GIMAP4, SUZ12, TBCD, CST7, METTL18, CCNA2, HLA-DQA1, CXCL9, UBL3, SMARCA2, CD3D, P2RY14, MICU2, IL2RB, SDC2, GZMK, SYNE1, CAMKK2, NPTN,
SLC7A7, GIMAP5, SPAG4, JCHAIN, PTPRN2, TLR1, PAN2, TNFSF10, RUFY3, DCLRE1C, TMEM135, PTK2, LTBP2, CCN2, ZFYVE16, CPD, NAV3, C2CD5, APLP2, APOC1, AKR7A3, AZI2, HMGB2, C3AR1, KIT,
PBK, TMEM106B, KLRK1, RHOH, SGMS1, MCM9, ADRB2, CD302, SGPP1, MS4A4A, AKR1C3, C4BPA, TMEM131L, IGSF6, GLI2, SEC23A, COL4A5, LBR, NEK3, MAGED1, N4BP2L2, CDK5RAP3, FRY, PLCL2, ITPR1,
SCAF11, BCL2, ANKRD49, GUCY1A1, ASF1A, MAP2K6, NPAT, CYTH1, CDKN2C, MAPK1IP1L, CEP350, SKAP2, IGHMBP2, FZD6, RAB20, RRM2, FBN1, PRKCB, PDGFC, MKNK1, MARCHF8, TOX3, SLC26A2

Link: https://ncbi.nlm.nih.gov/gene/7280
